CENPF (DataSet_03_052)
Homo sapiens, KnockTF

Method: differential expression after knockdown or knockout of a transcription factor or cofactor; direction is not given

Most changed genes, in the source's order (500):
SAMD9 IFI44L AGR3 CMPK2 FGF13 SCUBE2 IFI44 KRT6A IFI27 IFIT3 PSMB8 BST2 IFIT1 LAMP3 OAS2 CRISP3 DDX60 HERC5 CEACAM6 COL3A1 CSGALNACT1 COL5A2 UBE2L6 DSCR8 PSMB9
ERRFI1 CALCR ELAPOR1 IFIT2 RLN2 SYBU HMCN1 TRANK1 SLC2A10 SHFL NTN4 TRIM16 ATP6V0A4 CDCA7L UBE2E2 ABCA12 NMI SPRR1B PARP12 MX2 BAX CSTA KRT23 MATCAP1 S100P
PLCB4 CCDC83 USP18 FAS GALNT7 AGR2 MUCL1 IFITM1 TRIM22 UGT2B15 UGDH BMP5 SP110 SH3BGRL OAS1 MACC1 BATF2 PKIA NUPR1 LGALS3BP TFF3 ITM2A XAF1 LOXL1 IFIT5
CAV1 KLF4 CEACAM5 COXFA4L3 FHL1 CYP1B1 AKR1C3 TAP1 RTP4 PCDH8 LOC100190986 PLAT PXDN NFKBIZ IRF2 PARP9 C6orf141 SULF1 PSAT1 RAMP3 CPE GBP3 ISG15 ANKRD36B ATP8B2
VAV3 GMPR STAT1 GRB14 SASH1 TIMP2 BLNK SOX9 RNF166 ARNT2 C14orf132 OAS3 ARRDC3 TMEM45A PAPSS2 RBM4 AP1S1 ASCL1 GCHFR DDX60L RSAD2 SCIN B3GALNT1 EIF4EBP1 UPK3A
PCDHB14 COL4A6 CA2 PRRG1 MAP2 DLST S100A2 SELL TMEM123 CYFIP2 IL20 SOX2 SIDT1 CLDN5 MFSD6 PDIK1L H2BC17 KLK11 PARP14 TNFRSF21 FZD6 TMEM87B HLA-A ADORA2B GLCE
PKIB RIGI MAP4K3 COBL WIPI1 PLSCR1 TEX101 NT5M SLC39A7 RDX H2BC4 HDX MALL S100A16 HLA-C JSRP1 MICB HNRNPA1 RBM43 CDH18 HOMER1 PRICKLE2 SPRY2 NLRC5 SLC7A11
CARMIL3 DPYD F10 SPATA18 SSC4D TAF1D GPT2 PCP4 IL34 CAPN2 HLA-B MVP ARMC5 H4C8 CTSC RNF149 MUC1 EPRS1 ANXA1 TM4SF1 UBE2T C3orf52 TAP2 OPTN COL4A5
MATN3 UBE2M CALCOCO1 CADPS2 GIMAP2 ZNF251 MAP3K14 CCPG1 SDCBP PABPN1 HGFAC LOC155060 DDX4 LOC401052 S100A14 RAP2C NRIP1 GHRH CAPN8 ARRDC4 DTX3L HMGN5 CALB2 PHGDH STT3A
ARL13B CD59 HAPLN1 KRT3 CNKSR1 SYTL1 LYN SP100 NELL2 MZT2B KRT80 GPR137C MRPL11 KRT20 EML2 TGIF2 AMIGO2 APOL3 APOD GALNT9 TRIM21 EML1 SLC12A5 RPS6KC1 ARL15
KLF10 NAT1 OTUD6B GORAB PAM16 ATF4 NTN3 NUCB2 ZNF624 TFF1 MYH10 ST6GALNAC2 ACAP3 FILIP1L HS3ST3A1 QPCT RAB30 KCNE4 HECTD1 CIMAP1D TTC39C SLITRK6 HERC6 CHUK ATP6V1A
EGR3 CD36 ZG16B YARS1 TOMM40 GFRA1 H3C2 MX1 SERPINB2 BHMT CASP7 APOBEC3F TGFB2 CXCL10 DUSP6 TOP1 NBPF4 NTHL1 IRF7 SMAD1 FPGT CCDC191 BNIP3L PLS1 DNAJC6
GRHL3 CAV2 LENG1 TMEM140 ST3GAL5 DNAJB6 UBLCP1 ZNFX1 STEAP3 RSPH1 AREG FCGRT PHOSPHO2 CDKN1A LYSMD3 UPP1 TP53INP2 CDC42BPA FOXI1 CDC6 TDRD7 STIP1 ABCB6 SLC16A14 ULBP2
GPR87 PYGL ANKRD39 RORC MOV10 SLPI CENPV EPDR1 SEC24B TYRP1 UBE2S BAMBI EPN1 PLIN2 SNAI1 GRM4 STH ZNF436-AS1 RND3 MYBL1 RFXAP GATA6 DUSP15 FSD1 TARS1
MRPL54 ZNF468 KCNH8 POLE3 ZBTB41 BATF PITPNB SERPINA1 ARMCX2 DRAM1 FSIP1 VPS13B KRCC1 COL5A1 MEGF6 SERPINA3 HSD17B7 RAMP1 SHANK1 IGF1R SGPP2 RAB38 ROM1 RIN2 CTSH
ADAMTS1 IFT70B ZNF366 PLEKHF2 WASHC4 NR2F2 SEPT5-GP1BB NUDT1 PCDHB16 FEM1C NPHS1 CLSTN2 ISYNA1 H2BC21 SDC1 ELOVL7 NOS2 MIX23 ASH1L CLSTN1 TTC8 S100A9 KRT33A TNFSF10 SLC16A1
OXGR1 GKN2 LXN COX7A1 MIR142 MAT2A SIX6 NUP43 DUOXA2 TIMM13 SAXO1 IFITM3 CLIC3 TNNC1 ZNF750 DPY19L1P1 SPAM1 COL18A1 RDH5 ALDOC NCOA3 PMEPA1 CFAP418 CISD1 ADGRG2
ZNF516 CBR1 NFKBIL1 TPK1 PDE1A TRUB2 PFKFB3 PAK1IP1 CIRSR CBS VMA22 HINT3 INPP5E MPIG6B PPID AHSA1 GPRC5A EIF6 SLC6A18 RNF19B TBC1D2 POLR1G DBR1 PSMC3 THOC6
NIPSNAP3A C1QB DUSP4 HTRA1 IL13 ABLIM1 IL2RG CXCL12 TMEM160 ATRX RIT1 ACYP1 ZDHHC23 CPT1C ALKBH6 TXNDC16 LSM2 DUSP10 JUP CYP11B2 NPY5R PRKD1 KCNJ8 LRRC47 QPRT
RAD54B NINL PIGZ TCEAL8 GNL3L VAT1L ULK2 SPMIP5 TMEM170B IFIH1 PIWIL1 PLPP1 IKZF5 KLHDC7B NAB1 TMEM150C GOLGA1 CELP CCL5 LPCAT1 IFITM2 LYAR ASNS ATRNL1 APOA4
